Organism: Homo sapiens
Source: Enrichr library LINCS L1000 Chem Pert
Set type: genes differentially expressed after treatment with a drug or compound
Resource: https://clue.io/

Up-regulated or higher (45):
- RFX5 (regulatory factor X5)
- KRT7 (keratin 7)
- SORBS3 (sorbin and SH3 domain containing 3)
- MINDY1 (MINDY lysine 48 deubiquitinase 1)
- TIPARP (TCDD inducible poly(ADP-ribose) polymerase)
- H2BC5 (H2B clustered histone 5)
- NEFL (neurofilament light chain)
- GRIA2 (glutamate ionotropic receptor AMPA type subunit 2)
- ALDH1A1 (aldehyde dehydrogenase 1 family member A1)
- GSTP1 (glutathione S-transferase pi 1)
- COG7 (component of oligomeric golgi complex 7)
- FCGRT (Fc gamma receptor and transporter)
- VAMP1 (vesicle associated membrane protein 1)
- NRCAM (neuronal cell adhesion molecule)
- XIST (X inactive specific transcript)
- AQP3 (aquaporin 3 (Gill blood group))
- CPD (carboxypeptidase D)
- HLA-DPA1 (major histocompatibility complex, class II, DP alpha 1)
- CENPE (centromere protein E)
- H2AC6 (H2A clustered histone 6)
- DDIT4 (DNA damage inducible transcript 4)
- CREG1 (cellular repressor of E1A stimulated genes 1)
- HS2ST1 (heparan sulfate 2-O-sulfotransferase 1)
- HLA-DPB1 (major histocompatibility complex, class II, DP beta 1)
- TACSTD2 (tumor associated calcium signal transducer 2)
- ALDH1A2 (aldehyde dehydrogenase 1 family member A2)
- NEFH (neurofilament heavy chain)
- PLPP3 (phospholipid phosphatase 3)
- CES1 (carboxylesterase 1)
- CNDP2 (carnosine dipeptidase 2)
- MYC (MYC proto-oncogene, bHLH transcription factor)
- ABHD6 (abhydrolase domain containing 6, acylglycerol lipase)
- TMEM176B (transmembrane protein 176B)
- GUSBP3 (GUSB pseudogene 3)
- PNMA2 (PNMA family member 2)
- GLUL (glutamate-ammonia ligase)
- TSKU (tsukushi, small leucine rich proteoglycan)
- ASPM (assembly factor for spindle microtubules)
- MSMB (microseminoprotein beta)
- CLU (clusterin)
- CCNG2 (cyclin G2)
- NRN1 (neuritin 1)
- TUBB2A (tubulin beta 2A class IIa)
- ADGRG2 (adhesion G protein-coupled receptor G2)
- MARCKS (myristoylated alanine rich protein kinase C substrate)

Down-regulated or lower (58):
- APOE (apolipoprotein E)
- ARHGEF2 (Rho/Rac guanine nucleotide exchange factor 2)
- BEX3 (brain expressed X-linked 3)
- BHLHE41 (basic helix-loop-helix family member e41)
- CCL2 (C-C motif chemokine ligand 2)
- CCN2 (cellular communication network factor 2)
- CD24 (CD24 molecule)
- CNIH4 (cornichon family member 4)
- COL5A2 (collagen type V alpha 2 chain)
- CXCL8 (C-X-C motif chemokine ligand 8)
- DLC1 (DLC1 Rho GTPase activating protein)
- DUSP5 (dual specificity phosphatase 5)
- EPCAM (epithelial cell adhesion molecule)
- EZR (ezrin)
- FABP1 (fatty acid binding protein 1)
- FOLR1 (folate receptor alpha)
- GATA2 (GATA binding protein 2)
- GDF15 (growth differentiation factor 15)
- GEM (GTP binding protein overexpressed in skeletal muscle)
- GLIPR1 (GLI pathogenesis related 1)
- GPRC5A (G protein-coupled receptor class C group 5 member A)
- IER3 (immediate early response 3)
- IGKC (immunoglobulin kappa constant)
- IGKV4-1 (immunoglobulin kappa variable 4-1)
- IL13RA2 (interleukin 13 receptor subunit alpha 2)
- INHBA (inhibin subunit beta A)
- JCHAIN (joining chain of multimeric IgA and IgM)
- KRT20 (keratin 20)
- LGR5 (leucine rich repeat containing G protein-coupled receptor 5)
- LIMCH1 (LIM and calponin homology domains 1)
- LOX (lysyl oxidase)
- MIR22HG (MIR22 host gene)
- MTSS1 (MTSS I-BAR domain containing 1)
- NR4A2 (nuclear receptor subfamily 4 group A member 2)
- NREP (neuronal regeneration related protein)
- PCK1 (phosphoenolpyruvate carboxykinase 1)
- PPBP (pro-platelet basic protein)
- RAB29 (RAB29, member RAS oncogene family)
- RGS5 (regulator of G protein signaling 5)
- SCGB1D2 (secretoglobin family 1D member 2)
- SERPINE1 (serpin family E member 1)
- SFN (stratifin)
- SFRP4 (secreted frizzled related protein 4)
- SLC20A1 (solute carrier family 20 member 1)
- SPINK1 (serine peptidase inhibitor Kazal type 1)
- SPP1 (secreted phosphoprotein 1)
- STOM (stomatin)
- SULF1 (sulfatase 1)
- TBX3 (T-box transcription factor 3)
- TFAP2B (transcription factor AP-2 beta)
- TGFBR2 (transforming growth factor beta receptor 2)
- THBS1 (thrombospondin 1)
- THBS2 (thrombospondin 2)
- TOX (thymocyte selection associated high mobility group box)
- TOX3 (TOX high mobility group box family member 3)
- UBE2E3 (ubiquitin conjugating enzyme E2 E3)
- VCAN (versican)
- ZMIZ1 (zinc finger MIZ-type containing 1)

Gene set: LJP005 SKBR3 3H-dasatinib-10
